Gene list: LJP005 HT29 24H-XMD16-144-1.11
Species: Homo sapiens
Database: Enrichr library LINCS L1000 Chem Pert
Set type: genes differentially expressed after treatment with a drug or compound
Resource: https://clue.io/

Up-regulated or higher (61):
ACKR3, AKR1C1, AKR1C3, ATP10D, ATP1B1, BAG3, BAZ2B, BBX, CCDC92, CCNG2, CDKN1A, CSRP2, CYP1B1, DHRS2, DSP, DYNC1LI2, EFNB2, FABP4, FKBP14, FUCA1, GSN, GSTM3, H1-2, H2AC6, H2BC12,
H2BC12L, H2BC4, H2BC5, H2BC7, H2BC8, H3C10, HEXIM1, HOXC6, HSPA1A, IFI6, IGSF3, ITGA6, LIMA1, MAGED2, MAP1LC3B, NFAT5, OAT, PALLD, PDLIM5, PLPP3, POR, PTPRK, PTTG1IP, RAB29, RAP2A,
RBFOX2, RCBTB2, RRAGC, SAT1, SERINC3, SKAP2, STXBP1, TIMP3, TNFRSF10B, YPEL5, ZMAT3

Down-regulated or lower (71):
- ADH1B (alcohol dehydrogenase 1B (class I), beta polypeptide)
- ADORA2B (adenosine A2b receptor)
- ALDH5A1 (aldehyde dehydrogenase 5 family member A1)
- AQP3 (aquaporin 3 (Gill blood group))
- BCAT1 (branched chain amino acid transaminase 1)
- BGN (biglycan)
- CALR (calreticulin)
- CDH11 (cadherin 11)
- CEACAM6 (CEA cell adhesion molecule 6)
- COL1A2 (collagen type I alpha 2 chain)
- COL3A1 (collagen type III alpha 1 chain)
- COL6A2 (collagen type VI alpha 2 chain)
- CP (ceruloplasmin)
- CRISP3 (cysteine rich secretory protein 3)
- DHCR24 (24-dehydrocholesterol reductase)
- EREG (epiregulin)
- FGG (fibrinogen gamma chain)
- FKBP11 (FKBP prolyl isomerase 11)
- FXYD5 (FXYD domain containing ion transport regulator 5)
- GATM (glycine amidinotransferase)
- GRB14 (growth factor receptor bound protein 14)
- HMGCS1 (3-hydroxy-3-methylglutaryl-CoA synthase 1)
- ICAM3 (intercellular adhesion molecule 3)
- IFITM2 (interferon induced transmembrane protein 2)
- IGHM (immunoglobulin heavy constant mu)
- IGKC (immunoglobulin kappa constant)
- IGL (immunoglobulin lambda locus)
- JADE2 (jade family PHD finger 2)
- KRT23 (keratin 23)
- KRT81 (keratin 81)
- LAPTM4B (lysosomal protein transmembrane 4 beta)
- LGR5 (leucine rich repeat containing G protein-coupled receptor 5)
- LOXL1 (lysyl oxidase like 1)
- LPCAT1 (lysophosphatidylcholine acyltransferase 1)
- LTF (lactotransferrin)
- MAFF (MAF bZIP transcription factor F)
- MCM2 (minichromosome maintenance complex component 2)
- MCM5 (minichromosome maintenance complex component 5)
- MCM6 (minichromosome maintenance complex component 6)
- MUC5B (mucin 5B, oligomeric mucus/gel-forming)
- MYO5C (myosin VC)
- NETO2 (neuropilin and tolloid like 2)
- NOP16 (NOP16 nucleolar protein)
- PENK (proenkephalin)
- POLE2 (DNA polymerase epsilon 2, accessory subunit)
- PRKCH (protein kinase C eta)
- PTGS2 (prostaglandin-endoperoxide synthase 2)
- RCN1 (reticulocalbin 1)
- RFC3 (replication factor C subunit 3)
- RGCC (regulator of cell cycle)
- RGS1 (regulator of G protein signaling 1)
- RGS2 (regulator of G protein signaling 2)
- RGS5 (regulator of G protein signaling 5)
- S100A2 (S100 calcium binding protein A2)
- SCGB1D2 (secretoglobin family 1D member 2)
- SDC1 (syndecan 1)
- SEL1L3 (SEL1L family member 3)
- SFTPA2 (surfactant protein A2)
- SFTPB (surfactant protein B)
- SLC35F2 (solute carrier family 35 member F2)
- SLC7A1 (solute carrier family 7 member 1)
- SLPI (secretory leukocyte peptidase inhibitor)
- SQLE (squalene epoxidase)
- ST3GAL5 (ST3 beta-galactoside alpha-2,3-sialyltransferase 5)
- STEAP3 (STEAP3 metalloreductase)
- SYNCRIP (synaptotagmin binding cytoplasmic RNA interacting protein)
- TAGLN (transgelin)
- TAGLN2 (transgelin 2)
- TFPI2 (tissue factor pathway inhibitor 2)
- TM4SF1 (transmembrane 4 L six family member 1)
- TMEM109 (transmembrane protein 109)
